Gene set: CPC006 PL21 6H-cay10594-20.0
Species: Homo sapiens
Database: Enrichr library LINCS L1000 Chem Pert
Set type: genes differentially expressed after treatment with a drug or compound
Resource: https://clue.io/

Up-regulated or higher (83):
- RARB (retinoic acid receptor beta)
- CA12 (carbonic anhydrase 12)
- PMPCA (peptidase, mitochondrial processing subunit alpha)
- IDUA (alpha-L-iduronidase)
- INF2 (inverted formin 2)
- GYS1 (glycogen synthase 1)
- CBLL1 (Cbl proto-oncogene like 1)
- CACYBP (calcyclin binding protein)
- CYP2A7 (cytochrome P450 family 2 subfamily A member 7)
- CYP2R1 (cytochrome P450 family 2 subfamily R member 1)
- CLCN7 (Cl-/H+ antiporter 7)
- NPBWR2 (neuropeptides B and W receptor 2)
- DENR (density regulated re-initiation and release factor)
- GNAI2 (G protein subunit alpha i2)
- MAP7D1 (MAP7 domain containing 1)
- ING1 (inhibitor of growth family member 1)
- ITGB3 (integrin subunit beta 3)
- CELF2 (CUGBP Elav-like family member 2)
- HBB (hemoglobin subunit beta)
- GRM1 (glutamate metabotropic receptor 1)
- ST3GAL6 (ST3 beta-galactoside alpha-2,3-sialyltransferase 6)
- TRIM13 (tripartite motif containing 13)
- HCCS (holocytochrome c synthase)
- DHX9 (DExH-box helicase 9)
- KLHL27 (kelch like family member 27)
- ZNF821 (zinc finger protein 821)
- GOLGA2 (golgin A2)
- AOX1 (aldehyde oxidase 1)
- GRIN1 (glutamate ionotropic receptor NMDA type subunit 1)
- GAPDH (glyceraldehyde-3-phosphate dehydrogenase)
- ATP6V0B (ATPase H+ transporting V0 subunit b)
- CCL18 (C-C motif chemokine ligand 18)
- IPPK (inositol-pentakisphosphate 2-kinase)
- XPNPEP2 (X-prolyl aminopeptidase 2)
- NAXD (NAD(P)HX dehydratase)
- EAPP (E2F associated phosphoprotein)
- ALDOA (aldolase, fructose-bisphosphate A)
- CEP97 (centrosomal protein 97)
- CHRNA4 (cholinergic receptor nicotinic alpha 4 subunit)
- GALE (UDP-galactose-4-epimerase)
- CD84 (CD84 molecule)
- JMJD7 (jumonji domain containing 7)
- ALDOB (aldolase, fructose-bisphosphate B)
- RAD50 (RAD50 double strand break repair protein)
- ARHGAP28 (Rho GTPase activating protein 28)
- PNLIPRP2 (pancreatic lipase related protein 2 (gene/pseudogene))
- ATXN2L (ataxin 2 like)
- BCLAF1 (BCL2 associated transcription factor 1)
- FAM135A (family with sequence similarity 135 member A)
- CHRDL1 (chordin like 1)
- CALCRL (calcitonin receptor like receptor)
- ASPN (asporin)
- CLPX (caseinolytic mitochondrial matrix peptidase chaperone subunit X)
- GYG2 (glycogenin 2)
- LOX (lysyl oxidase)
- ACOX1 (acyl-CoA oxidase 1)
- KARS1 (lysyl-tRNA synthetase 1)
- PMP22 (peripheral myelin protein 22)
- OR10J1 (olfactory receptor family 10 subfamily J member 1)
- CLN5 (CLN5 lysosomal BMP synthase)
- COIL (coilin)
- FBXO9 (F-box protein 9)
- MPP3 (MAGUK p55 scaffold protein 3)
- PLA2G2E (phospholipase A2 group IIE)
- BBLN (bublin coiled coil protein)
- CDHR1 (cadherin related family member 1)
- HNF4A (hepatocyte nuclear factor 4 alpha)
- ASB4 (ankyrin repeat and SOCS box containing 4)
- ARHGAP33 (Rho GTPase activating protein 33)
- NTRK2 (neurotrophic receptor tyrosine kinase 2)
- AK2 (adenylate kinase 2)
- NOTCH1 (notch receptor 1)
- PKP3 (plakophilin 3)
- AIF1 (allograft inflammatory factor 1)
- CLIP1 (CAP-Gly domain containing linker protein 1)
- MAGOHB (mago homolog B, exon junction complex subunit)
- EPS8 (EGFR pathway substrate 8, signaling adaptor)
- HEATR1 (HEAT repeat containing 1)
- FBXO24 (F-box protein 24)
- NR2F6 (nuclear receptor subfamily 2 group F member 6)
- TAPBPL (TAP binding protein like)
- CCL25 (C-C motif chemokine ligand 25)
- DSG2 (desmoglein 2)

Down-regulated or lower (55):
AAK1, ABCA5, ABCA6, ADGRE5, ADRB3, AQP1, ARF1, ARID1A, ARPP19, ATXN10, BCAN, BLK, C6orf62, CAMK2A, CASP1, CCT8, CNOT6, COBLL1, COCH, COG7, CRIPT, CYB561D2, DCTN5, DISC1, DNTTIP2,
DOT1L, EAF2, EIF4B, EIF4EBP1, EP300, ETV6, FKBP4, FOXF1, GFAP, GRAMD4, H2AC11, IL13RA1, INSL3, IPO13, ITCH, ITGA2B, LHFPL6, MRFAP1L1, NALF2, NEU2, NRAS, PFKL, SH3BP5, SSBP2, STX1A,
TBC1D15, TNIP1, UBE3B, URI1, XBP1
